Gene set: CRCGN015_MCF10A.WT.HP_24H:J10
Species: Homo sapiens
Database: Harmonizome dataset Carcinogenome Chemical Perturbation Carcinogenicity Signatures
Description: tretinoin 100.3 um perturbation at 24 h in MCF10A.WT.HP (Carcinogenome)
Set type: small molecule perturbation
Association: gene-small molecule perturbation associations by differential expression of gene following small molecule perturbation
Measurement: gene expression by L1000 assay

Increased expression (1000):
WIF1, CHIC2, HMOX1, DDX10, KCTD5, DYRK3, PTGS2, MLLT11, WFS1, ABHD4, GFPT1, ARMCX3, DNAJB2, KLHL21, GLRX, TXNRD1, SQSTM1, NUCB2, DNAJB9, DNAJC3, LOC128125814, AP1G1, P4HA2, POLD4, TERF2IP,
ARHGEF2, GCC1, MAP1LC3B, RAP1GAP, GABARAPL1, UBQLN2, FICD, VSIG2, PSMD2, IL1RAPL1, SLC7A11, ATF3, LRP10, BRAF, ITCH, CSGALNACT2, TP53BP2, UFM1, FKBP14, LARP6, RAB8B, ZNF222, ARCN1, STX5, AFF4,
MAFG, CYP4F11, ZW10, NDEL1, FOXO4, TRIB1, RALA, CCNA1, HYOU1, CTSL, YIPF1, HSPA13, CCDC92, LGALS8, XIAP, UBE4A, KEAP1, GORASP2, SERPINB8, SLC33A1, WIPI1, STX4, C6orf89, PGPEP1, CBR3,
RMC1, RELB, SLC39A7, FEM1C, C2CD2, SEC24A, MACO1, GOLT1B, MTCH1, EMC3, MMP1, ENTPD7, LIN37, SLC2A10, AARS1, EIF5A2, PSEN1, IFRD1, OSGIN1, NIT1, GARRE1, GID4, KIF3B, TUFT1, LHFPL2,
EIF2AK3, UGDH, MBD1, SMURF1, MKLN1, PPP3R1, MSX2, IST1, GPATCH2L, TXNL1, CEBPG, OXSR1, HIVEP1, OSBP, COMP, PMAIP1, PLA2G15, TAC3, B4GALNT1, ODR4, IL11, TRAF6, FDX1, SIK3, BSDC1,
PLEKHO2, TMEM39A, CADM1, ALAS1, HSPA1A, SLC35B1, NCF2, NPC1, TTLL7, CCL2, CLDND1, SEC22B, SEC24D, GARS1, ATG13, CAB39L, NECAP1, NFE2L1, VPS11, TCP11L1, GPR137B, NABP1, EGR1, HSPA1B, SLC1A4,
TRIP12, SEL1L, OLFML2B, JHY, GAN, PPP1R15A, CLTC, MYO5A, FOS, ERO1B, JMJD6, SNAI1, PDXDC1, GLRX2, ELMO2, ZPR1, SPATA2L, ULK1, BLTP3B, ZBTB43, AGO2, MAP1B, DAB2, TM9SF2, SEC62,
STAM2, AKAP17A, HMBOX1, LONRF3, ATG4A, SENP2, ZNF212, PPP2R5B, RIOK3, RNF25, SMIM40, CIRSR, CEMIP2, CXCL2, SPANXB1, TSPYL2, HBEGF, ULBP2, LIN7A, ELL, DERL2, CNTN2, TTC17, GAREM1, SEC23B,
DOCK5, STK10, MON1B, SPSB1, DLGAP4, TRIB3, PGM3, GTPBP2, P3H1, NFE2L2, FAM114A1, ALOXE3, OR10H3, COPZ2, MTHFD2, MANF, TRPA1, LNPEP, ABCG1, IL3RA, INHBE, CASK, ZNF410, GDAP2, GRB10,
STAG3, CCDC186, EMSY, DNAJB4, ANKRD37, PLIN2, TBPL1, NSUN3, HINFP, OLAH, CYLD, CCPG1, JUN, ACVR1, SLC35F5, TMEM184C, KCNK1, TNFAIP8L2-SCNM1, ADAM2, OFD1, TBC1D15, RUNX1, IER3, CALCOCO2, DUSP8,
CLDN14, MYRIP, COPG1, PCYT1A, CYP11B2, NFKBIB, HTR2A, MID2, DLX5, TDP2, CD55, KLC3, ZRSR2, PROZ, ANKRD44, OSTF1, IL33R, GCLM, IL23A, ABCC1, SBNO1, CNPY3, TCP11, ZFAND3, MBD5,
GSTZ1, RHOG, LYRM1, PHKG2, SERINC1, HDLBP, SLC31A2, VGLL4, ISG20, DKK4, CYTH2, SLC4A1AP, TRIP11, FOSL1, ADAM17, MAPK8, B4GALT4, CYB5R2, MED8, FCER1G, TSC1, GOLT1A, SPAG9, TESK2, ATXN3,
KIAA0513, GALNS, KDM7A, NGF, WBP1L, TOM1, TMEM127, EGR4, SEC31A, DKKL1, TNFRSF11A, NUP58, STXBP1, CARS1, RELA, ABL2, ABCA1, BAG3, CAMTA2, WDTC1, SPCS2, ZCCHC2, TNFAIP1, PTPN1, CLN8,
LTK, USP9X, ETFDH, ETV6, GPC1, RASAL2, KCMF1, TERT, ARMCX6, CANT1, DYNLT3, ATG101, NR2C2, SPTLC2, FXYD7, NHLH1, CCDC28A, PAF1, BNIP3L, RUSC2, GOSR2, WDR44, SLC9A5, RNF103, CSF2,
LSR, PLEKHF1, CLCN4, PLCD1, UBXN7, CDPF1, COLEC10, KDM5A, PI4K2A, RAP1B, JCAD, TEX14, TES, SH2D2A, MAP7, PIGA, CRYBG3, GOLGB1, NKAPD1, DNAI4, NDRG1, ELF4, ZNF764, ADAMTS5, MAPRE2,
STT3A, MAP2K1, RND1, MAPKAPK5, SAP130, STX1A, ATG2B, TPP2, CCNJL, SLC12A6, FYN, MMP13, SRP19, CA6, TRIM8, UBXN4, KLHL2, SMR3A, GCC2, ST3GAL1, HAO2, SAP30BP, PHEX, TMEM41B, YPEL5,
RGCC, JOSD1, KLHL24, KIAA1614, SAR1A, RAPGEF2, ITPKC, ETS1, CLK3, RSF1, PLAUR, STIMATE, ZC2HC1C, JRKL, CABP5, ACBD3, H2BC21, SETX, MEF2D, ARHGAP24, EGF, CSRNP2, STX18, HERPUD1, ATF6,
FOLH1, RGPD8, ARL4D, ELL2, CLEC4M, SLC31A1, COLGALT2, MCUR1, LCOR, HAO1, SEPTIN5, RNFT1, ARID5B, SRP14, FGF20, SLC3A2, SDK2, PHF21A, BPGM, SOS1, TRIP4, GHR, RNF39, UBQLN3, RNF122,
SLC7A2, DNAJC6, CALCOCO1, COXFA4L2, STX12, GABRB1, GRIN2A, LRRC32, CHAC1, NRBF2, PYHIN1, ARFGAP3, ELAVL3, ATG2A, ANKRD12, LOC127933115, WRNIP1, BLVRB, RBP4, ZNF235, FHL2, PRKRA, KDM6B, RAB9A, KIAA0319,
SERTAD3, KCTD9, CNOT4, DDX43, IL22, CRELD2, FRMPD4, TRIM23, PPP2R5E, RAB3GAP1, PRND, SERTAD2, THBD, DOCK4, FNDC4, GRB7, COQ10B, PPARG, AMN, RPN1, LIF, IFT20, GBE1, VWA5A, DEDD,
ARHGAP32, AGPAT4, TDO2, KDM6A, FBN2, CST1, PCDHA10, EPHX1, ART4, GMPPA, FABP2, SENP5, STON1-GTF2A1L, ICAM5, SLC15A3, EIF2B2, DYNC1I2, RCAN1, ERVMER34-1, CYP20A1, BEST1, LMTK1, SCFD1, SH3BP5, EDEM1,
FNDC3A, CFP, EIF2B4, KATNIP, SH3GLB1, MAFF, SCGB2A2, INHBA, HCCS, SNW1, HGD, HSPA5, ITFG1, OSER1, RASL10A, MMP19, EFS, ITSN2, RLF, C8B, RNF13, RAB11FIP5, CRISP2, SNPH, ABHD5,
NUDT9, KLK1, FASTKD5, PCSK5, TNFRSF10D, ARHGEF7, NAPG, EDC3, CCDC87, NOCT, OSGIN2, TOX4, ACTR8, YY1AP1, TFE3, DYNC1LI2, SYNJ1, TNIP1, ADGRD2, PSMD4, PERP, ANGPTL3, MAP3K20, KRTAP1-1, BCAS2,
TNN, OTUD7B, RFX3, HCFC2, ITIH4, NALF1, APH1B, ECD, MATN1, YIPF3, HSPH1, PPME1, SHOX, PTCRA, DAD1, ADAM29, PANX1, CYP2C8, G0S2, POC1B-GALNT4, DRC9, CHPF, MAN2A1, RAB1A, SPTAN1,
RIPK2, DYNC1I1, UNKL, BTRC, LRP12, RAB27B, H2BC3, AIFM2, TMED5, KITLG, TYROBP, BCL2L2, PDE1B, SAGE1, HDAC5, PHTF1, LBP, HPSE, FASLG, H2AC19, SMR3B, SYNGAP1, POU4F2, GNL1, WBP2,
AKAP9, NOS1AP, UFC1, ACAN, CTXND1, OSBPL2, PDE8A, TNFSF15, LPXN, IL17RA, IL37, TMEM212, ELF5, UEVLD, CRAT, RBM19, ACOX1, FKBP6, ANKRD11, VIPAS39, CREB5, F11R, ACSM5, SNAPC2, NAT8,
CNRIP1, CDK5RAP2, PAFAH1B2, WIPI2, SCN9A, PEX13, CNPY4, TFG, LRRC41, NGLY1, BTG1, DAAM2, KLHL18, STYK1, LGI2, AGR2, POU6F1, TUT7, CST4, NR0B1, ACAP2, CCDC71, IL1R1, ITGA2, PRSS22,
BAHD1, ADAM12, KRT83, TMPRSS5, CUL5, BRMS1L, CALU, AGO4, KLHL36, SDCBP, SUPT6H, MAGEA9B, SAR1B, TEC, SLC38A1, TPST2, TTC4, CYP19A1, POLI, UPK1A, ERBB4, UBE2H, STUM, APOF, SLC1A2,
GABPB1, PTPRT, TCF15, PEA15, ARIH1, ZBTB39, IRGQ, TICAM1, BAMBI, BTN2A1, DCUN1D4, STARD3, AZU1, ZNF586, NEU2, CXCL3, EBLN2, CTF1, CGGBP1, CSNK1G1, ZBTB22, ZNF202, AOC2, IQSEC2, STC2,
INSR, PDE1C, BBC3, FGFR4, GFM1, ATG7, IL26, MAGEA8, RIOK2, SLC30A3, GBA1, CNKSR3, SOWAHC, ACTR3, SDF2, TJP1, CACNA1B, CNMD, ARF4, NEUROG3, TRPV5, MMP9, KRT34, UBFD1, TLE3,
GRM3, CCT8L2, PHF1, SLC22A1, PCDHGA9, IGFBP3, SRGN, CD37, C4BPB, WDR7, CREB3L1, CDKL3, TSLIG3A, ZNF143, MSRA, SDC2, NPAT, OTUB2, NSF, CCDC9, POMT2, AKR1C1, CXXC1, ZNF365, NPHP1,
PJA1, COL5A3, YAP1, MMAB, CCSER2, ANKRD1, PPARD, PSME4, HSPA6, TRPV4, GDI1, ALG9, PHF24, OMG, CCDC93, PTPN21, UBA6, COPB1, RNF10, OR1D2, CST2, LMX1B, CLCF1, MIMS2, TBC1D19,
MAP4K5, MDM4, TXNDC15, CYP39A1, ASNS, ADGRG3, HPCAL4, SUCO, CREB3L2, GPR75, AIPL1, DNAH3, TTPA, MOCS1, SNX13, CGRRF1, SEC61A1, OS9, MTMR10, PRSS16, NTRK2, DRD1, UBTD1, CYP26A1, PODNL1,
POPDC3, RASGRP3, ATP2B1, UST, UPK2, SLC6A13, PAMR1, SFMBT1, BRWD1, MARCHF3, SLC6A9, LRRC8E, TSC22D2, BMP7, STAT4, DNASE2B, PAOX, WHR1, GULP1, NCBP3, EFCAB6, HEY1, TFIP11, TRPV6, RABEP2,
DDX27, RNF34, CDH9, MFAP3L, TBX6, RHOQ, GP6, SUPT5H, CPLX3, ULBP1, GAGE8, TNFRSF11B, BTAF1, RNF24, SERINC3, BTG4, PRKCG, SLCO3A1, PRH1-TAS2R14, CYP7B1, PTS, DENND4A, CHD6, ALDH8A1, OTC,
CSNK1G3, ALDH2, GRIP2, ACKR3, PSMC1, INKA2, KCNJ10, REXO2, FETUB, PAPPA2, USP47, GALC, MICU1, CCS, PLAAT3, S1PR2, ATG12, UGT8, INO80B, BICRA, SMURF2, PGR, TRAPPC14, CEBPE, STC1,
WNT11, TMEM40, EFHC2, PRSS50, IQSEC3, INPP5K, DHX38, DST, SEMA7A, GAB2, CAPN9, NUPR1, TTC21B, CYSLTR2, PLPPR4, COL9A1, SPANXA1, ZNF654, FEZF2, H2BC12, CYTH3, UGGT1, FOXC2, TPD52L2, P4HA1,
ADAMTS8, PLPP3, ADAM23, SIRT2, CNNM2, EXPH5, USP3, SNIP1, B3GNT3, RPS6KA6, RAB30, B3GALT4, ZNF345, UNC13A, CMKLR2, SPATA17, SLC38A4, INHBC, ZFY, ENPEP, SLC2A4, VPS13B, RBM7, ZBTB10, HHIPL2,
TAB2, LOC114841035, ABI2, CCDC68, ZNF254, FRYL, ADARB2, ARHGEF40, ITGAV, PLA2G2F, PPP2R1B, SEMA4A, SLC36A1, DGKE, ARG2, SLC30A4, PPIB, SPI1, EML1, CRYGB, CCDC15, GLP2R, NAIP, UBE2O, CCNJ,
SV2B, BSN, SLC49A3, USP29, ATOSB, ACRV1, BTBD7, EP300, ADAP2, DGKB, TMBIM1, B4GALT3, CREM, USP11, SHCBP1L, ICAM1, CHRM2, MTUS2, VEZT, STRN3, TBX4, OCLN, NANOS2, KIF1A, FRK

Decreased expression (1000):
PCNA, DCK, C1QBP, MRPL12, TMEM109, CDC20, TIMM9, UBE2C, CCNB2, MSMO1, CD320, MYC, POLE2, CDC25B, CCNA2, PSRC1, CDK4, TOP2A, MCM3, PAFAH1B3, STMN1, CRTAP, NIPSNAP1, CDK1, IARS2,
AURKA, SUV39H1, KIF14, UQCR10, DLGAP5, SIGMAR1, MAD2L1, PLK1, ASPM, TARBP1, RPIA, BIRC5, KIF20A, CENPA, PSME1, NDUFA7, SH3D19, SDHB, HMMR, S100A4, LYPLA1, PSMB8, BACE2, PSMG1, DUT,
PBK, TSPAN4, HADH, BZW2, ACOD1, C2CD5, STOML2, STUB1, DDIT4, NUP133, NTHL1, CDCA3, RUVBL1, COG2, TP53, DERA, PAXIP1, INSIG1, DHFR, CD58, KIF4A, DDB2, HDAC2, HMGCS1, PYGL,
LGALS3BP, PCBD1, CDCA8, NUSAP1, ANAPC1, AURKB, PUS1, AKR7A2, TPX2, B4GAT1, KIF11, NHP2, ASF1B, ELOVL6, POLR3K, FDFT1, TRIP13, LAGE3, HSD17B10, LBR, POLR1A, NOP16, APEH, DTYMK, GTPBP8,
RNPS1, CCNB1, LSM2, EBNA1BP2, TROAP, NDUFB6, NAT10, HOXA5, TACC3, MRPL16, FAM216A, PRC1, SMARCD2, TTK, KIF18B, ALDOC, FEN1, SRSF2, MCM4, SPPL2A, OIP5, TM7SF3, LSM7, CBX3, LSM5,
LSM4, MRPS15, DEPDC1, PRMT1, NPM3, PTTG1, SPDL1, TCTN1, OXLD1, PDSS1, TRMT5, PRPF4, RFC2, FASTKD3, MCM7, ENTR1, MELK, CRYZ, DNPH1, MRPL3, MRPL15, IFITM3, MRPL19, FBXO5, SESN1,
GINS2, PPA2, POLR2F, RACGAP1, COQ2, SNRPE, UROS, MRPS7, PDHB, NIPSNAP2, PUF60, TIMM13, NELFB, GINS1, G3BP1, SLC25A10, NEK2, DTL, MCM6, TUBG1, SNRPA, FIS1, STX10, PRKDC, PFAS,
RPA3, CCNF, FOXM1, GTF2A2, PA2G4, COG7, RFC3, NDUFS3, AKT1, MRPS2, GLOD4, MTHFD1, PCCB, MYBL2, KIF15, OXCT1, SUCLG2, PCLAF, RAN, SNRNP25, MAT2A, CYCS, TRAP1, AMDHD2, SRMS,
WDR18, SSRP1, CDKN3, ATP5F1D, FXN, CS, ADISSP, SNRPF, NUP85, BLCAP, PIMREG, ADSL, COX16, SLC27A5, CENPM, IFITM2, LMNB1, NOLC1, ACY1, UNG, MRPS16, TSPAN6, GADD45GIP1, TKT, ITGB3BP,
FUS, CETN3, IMPDH2, SPRY1, SKIC8, SRSF7, GALE, NDUFB2, MRPL58, RNPEP, MLST8, HNRNPF, ATP5ME, NCAPG2, NFKBIA, TUFM, SINHCAF, CCDC51, HYAL2, MRPS17, NDC80, PSME2, NCAPH, TCERG1, NME1,
ERCC6L, DAG1, TIA1, FKBP3, RUVBL2, ZWINT, UXT, GCSH, CDC45, MCM10, VRK1, RMI1, NME4, RRM1, SLC25A12, TOMM6, PSIP1, IRAK1, BCS1L, PIP4K2B, ALG6, FAM174C, SAC3D1, ACYP1, SLC2A4RG,
HDAC1, ATRAID, ZNF783, IFRD2, FABP5, NUP107, HJURP, PRELID3B, UBP1, ITGAE, GPS1, DUS1L, MCM5, MRTO4, CLPP, HEATR3, PLCB3, PLSCR1, SNUPN, KAT2A, IPO7, U2SURP, RYK, CHEK1, FN3KRP,
ALDH7A1, MRPL17, GYS1, MRPL46, DNTTIP2, HMGN4, PAM16, MPHOSPH9, GEMIN2, SDHAF3, FLOT2, KIF23, ACSF2, NT5DC2, COASY, LRIG1, MCRS1, COQ3, NUCKS1, CENPU, G6PC3, MRPL23, GTSE1, MGST2, HDHD5,
BRIX1, SLIRP, CHAF1A, TMEM14A, ZDHHC6, PGM1, MRPS30, DEAF1, NIT2, CHEK2, ADH5, ICAM3, ICMT, NUP205, NCAPD2, DPH2, GALNT11, LSM3, ANP32A, SUMF2, OAT, LAMA5, NUDT6, TCTA, TRIM28,
PMS1, PARP1, NUP93, MRPS27, NLRP4, LAPTM4B, CKLF-CMTM1, SNRPG, ZNF274, CCDC86, FANCI, FJX1, EIF4E, POLR2H, POLD1, JPT2, GPD1L, THAP11, DBF4, TRAPPC3, FKTN, SPC25, HMGB3, PGAM4, IFITM1,
HERC6, CEP55, SRSF3, NUP37, PPP1R8, ASAH1, CPVL, DEK, MDH1, HMGB1, POLE3, FAT2, OAS3, CCNG1, FKBP5, THOC7, MRPS35, UCKL1, UQCRC2, MECR, PRPF19, CDT1, TMEM106C, DCTPP1, RPL26L1,
ELAVL1, DPM3, SF3B3, UBE2S, EZH2, SLC25A13, HNRNPR, MSH2, SNRPD2, TOMM22, PAK1IP1, HAUS4, PMPCA, SEPTIN9, SLC25A11, POLD2, GEMIN4, EVL, POLA2, ABCE1, DNAAF2, CCT7, ANAPC15, TIMM23, NDUFA3,
PAICS, PPIH, MPV17, MTERF3, CA9, DECR2, CENPS-CORT, MYCBP, NCAPG, XPO1, PARPBP, NABP2, NELFCD, ECHS1, DKC1, NEIL3, GTF2H5, TARBP2, HMGB2, HMGN2, PAQR4, PFKM, BTBD2, CKAP2, PFN1,
AHCY, FAAP100, CIRBP, RXYLT1, UQCRC1, INTS3, PDCD6, LAMTOR2, PSMA4, UBE3C, QARS1, CCT6A, STK25, MCMBP, SLC29A2, TMX1, BRCA1, IDI1, NSDHL, HNRNPA2B1, TFDP1, APEX1, PUS7, GTF2H4, PDCD5,
NNT, RBM3, DPYD, MKI67, TSFM, OXA1L, MYL6B, FGFBP1, DHRS11, DSN1, GPSM2, TIPRL, POLR2L, CKS1B, MRS2, DNM1L, RAD51AP1, MIS18A, GEMIN6, NOL11, TFAM, CDC7, SEMA4D, PHB2, HSD17B11,
GRSF1, TIMCC, KDM1A, LINC02762, TRIM14, SEPHS1, SPIN2B, LDHD, YEATS4, DNMT1, ZNF692, ASCC3, COPZ1, SSBP1, SPG21, RBMX, PON2, MED24, TASOR, ARL6IP4, MAP3K6, CENPE, ATP5MC1, PRMT3, ANP32B,
GTF2I, APRT, TRMT61B, LOC128966570, FASTKD1, CLUH, NASP, USP1, MACROD1, TMEM147, TMPO, MMS19, ABHD14A, PCYT2, WDR77, POLR2I, NDUFS6, DCTD, ATP5PO, OSGEPL1, TCOF1, CENPF, TSPAN3, CSE1L, NSMCE4A,
ZNF146, AIMP1, NUP43, ECT2, DAZAP1, MDH2, ETV4, CNPY2, WDR12, PNPO, POP5, TTI1, HACD1, URB2, PLS1, MRPS18B, FANCG, EIPR1, ACSL3, AK4, SMC4, DNAAF5, LDHB, THEM6, NCAPD3,
TPCN1, EXOSC8, SCAP, SNRPB, PTMA, SUB1, DARS2, RRM2, DNA2, MDC1, AUNIP, S100A8, WDR82, BOP1, NOL8, KANSL1, DHCR7, UBE2M, MCUB, SCRIB, ZNF83, PDCD2, APOBEC3C, SMARCA4, ARHGDIB,
ATP5MF, ETFB, APPL1, PRPF31, CD46, GATD3, UBA2, FERMT1, PSPH, CLN6, PTCD3, ATP5MC3, AFG3L2, GCDH, SLC27A3, MRPS34, RPL36, URM1, CYTL1, SMYD5, CDC6, PPIC, ATP1A4, SOAT2, TGFBR2,
CCNL2, COMMD4, TIMELESS, BOLA1, RRP9, ITPA, ANAPC5, ACADM, NUDT1, P3H4, NOC2L, NDC1, TMBIM4, KIF18A, LRPPRC, HAUS7, LAMB1, NDRG3, BTN3A2, CISD1, ALDH1B1, BTBD1, IPO9, YKT6, EML4,
COX7B, EIF3B, TK1, CDC25C, FLNA, NUP210, ATP5IF1, SOX15, RPS6KA1, PEX10, MRPL11, CKS2, PPRC1, PPP1CB, COX7C, LY6E, ABCC4, CNBP, POLG2, WDR3, CTPS1, TTC27, VARS1, NPM1, NETO2,
APTX, SNX5, KANSL2, GET3, HMGCR, PALB2, ZBTB24, ELP5, COA3, GNG10, NDUFB1, CAPZB, CARS2, SERBP1, GALNT14, CNNM3, METRN, SMYD2, ADRB2, POLA1, COX5A, TFB2M, RABGGTA, CBR4, RBL1,
BST2, RFC4, RPUSD2, NUP42, NMI, IPO4, CHCHD7, KANK1, THNSL2, TMEM267, MAK16, TEX264, WDR74, KIF22, CENPN, HNRNPM, TLE2, ICE2, LRRC47, PLK4, CCT3, PLAC8, HLTF, PSME3, RSU1,
CYP51A1, ORC6, NAE1, TMEM222, FIBP, NUDT15, TMSB10, NDUFA8, THOP1, SHCBP1, PHB1, HSPB1, LAS1L, UTP20, FBL, SYPL1, HMG20B, MREG, TTC19, CAPN15, UBE2G2, SLC5A6, HOXA7, COX17, PPP2R1A,
MRPL42, FRAT2, MLANA, AGPAT1, GAMT, TYR, GGCT, EXOSC5, RHOT1, NDUFA1, ADAM15, SCGB1D1, PXMP4, ERAP2, DHX9, OXSM, BANF1, ZWILCH, MRFAP1L1, SMARCD3, EPHB2, PEPD, NFYB, EEF2KMT, CUEDC2,
DNTT, UBAC1, HNRNPK, GALNT2, KYAT3, AK2, HSPBP1, ECI1, QTRT1, MTCH2, SMARCC1, BCHE, GART, GTF2E2, ESD, CTSC, TSPO, TRIP6, ARPC1A, TYMS, ASB13, DSCC1, RRP1B, PCYOX1L, FOXRED2,
TZMP1, HSPE1, TMEM187, LRRC20, HIKESHI, KIF2C, GAS1, NOP56, GAR1, UQCRFS1, ATP5PF, PTBP1, DEXI, IMMT, ARMC1, IFT81, PITRM1, IMPA2, PES1, RHOT2, NXT1, NAP1L4, LIMA1, PIGO, DENND2B,
TFB1M, WDR43, CAPRIN1, TNS2, SNX17, ENOPH1, CPOX, DNAJA3, RNASEH2A, PPM1F, RSAD1, ACTL6A, MRPL4, NDUFB3, AGPAT5, HNRNPDL, ADNP, CLTA, TCTN3, BLVRA, ENG, EXOSC9, NEDD8, DBR1, YARS2,
CD81, PPP1R14B, ADI1, TYRP1, ATL2, CAND1, SLC25A36, BRCC3, OGFOD3, HPRT1, MED28, PUM2, ARL10, USP13, PODXL2, ENDOG, RAB26, PIK3R4, CEBPZ, ERH, VANGL1, MTIF2, BARD1, PGC, AIMP2,
JPT1, COQ9, NUP54, IFIT1, FXYD5, HELLS, BRD3, RAD23B, TSC22D3, HNRNPD, DCPS, HMGN1, MRPL44, NDUFS7, PCMTD2, SLC25A24, SF3A3, SLC35A5, GRPEL1, GRAMD4, FAM120A, RPP25, LDLR, PPA1, REPIN1,
ENTREP3, NISCH, ZNF260, MRPL9, SCD, PSMB10, B2M, POLR2K, ZFP30, SET, COX5B, PMVK, IARS1, CUL1, TRIAP1, DPY19L4, CTDNEP1, PGAM2, TMEM230, SNX10, MTG1, ESRP2, ETV1, POT1, MRPL35,
NSG1, MAT2B, ELP4, ISOC2, COA4, SPAG5, DCPH1, TIPIN, MRPL40, ARF5, CSTF3, NIF3L1, SORD, CRTAM, TRA2B, TEX10, NLE1, UQCRQ, F8A2, ITGB1BP1, TRIB2, RAB33B, ZBED2, YTHDF2, ATAD2,
SREBF2, LUM, CAAP1, LARS2, MEIS1, ASB9, NDUFB11, SLC2A6, RABEPK, ILF3, MEMO1, EXOSC10, UCHL5, PAGR1, CHRNA5, TRIM44, UBA3, TRPC1, ZNF32, AGBL5, HSPA14, ACLY, WEE1, DENR, LRBA,
NOP14, CCND3, CDK2, COQ6, LYSET, FASN, PHOSPHO2-KLHL23, E2F5, PSMB9, SQLE, RPRD1A, CDCA4, GNB2, SUPT16H, TAF15, HLA-DRB4, SAE1, PRPF8, PEX3, NDUFS8, COMMD8, TEDC2, TUBA1B, ARHGAP15, GSTK1
